GSE218879_1_v_2_acetaminophen_mouse
Mus musculus (genes given as human orthologs), Harmonizome dataset RummaGEO Drug Perturbation Signatures

nc liver strain c57bl/6 control vs 2022.4.7 apap 6h liver strain c57bl/6 500mg/kg treated (RummaGEO, )

Study: GSE218879
Link: https://rummageo.com/term-search?q=GSE218879
Set type: drug perturbation
Association: gene-drug perturbation associations by differential expression of gene following drug perturbation
Measurement: gene expression by RNA-seq

Decreased expression (1120):
AACS, AAGAB, ABCB10, ABCF3, ABHD18, ABHD5, ACAD9, ACOT11, ACP2, ACSL4, ACSL6, ACSM3, ACSM5, ACY3, ADAR, ADAT1, ADGRG2, ADH1C, ADRA2B, ADSL, AGPAT1, AHR, AHSA1, AJUBA, AK2,
AKT1, ALAD, ALAS1, ALG11, ALG2, ALG8, ALKBH7, AMPD2, ANAPC4, ANG, ANGEL2, ANKRD13D, ANKRD54, ANKS4B, ANXA11, AP3M1, AP3S2, AP5B1, APEX2, APH1A, APOBEC2, AQP11, ARFGAP1, ARFGAP2, ARFGAP3,
ARHGEF19, ARL14EP, ARL16, ARMC1, ARMC8, ARSI, ART4, ASAP3, ASB8, ASRGL1, ATF6B, ATG4C, ATIC, ATOSA, ATPAF1, ATXN3, ATXN7L3B, AXIN2, B3GALNT2, B3GALT6, B4GALNT3, B4GALT1, B4GALT7, BAK1, BAZ1B,
BBS1, BBS10, BBS5, BCAT2, BCKDK, BCL2L12, BCL2L2, BCL7A, BCS1L, BET1, BHLHA15, BHMT2, BID, BIVM, BLOC1S6, BLVRB, BNIP1, BPNT1, BRAT1, BRD3, C11orf98, C12orf43, C2CD4D, C2orf68, C2orf72,
C3orf38, C5orf22, C5orf63, C6orf132, C6orf136, C6orf47, C7orf25, C8orf82, C9orf85, CA5A, CACFD1, CACUL1, CALHM2, CALR, CAPN10, CASP7, CBX1, CBX8, CC2D1B, CCDC125, CCDC127, CCDC157, CCDC167, CCDC25, CCDC43,
CCDC51, CCDC66, CCN5, CCND1, CCNF, CCNH, CCT6A, CCT8, CD276, CDC23, CDC37L1, CDC50B, CDIP1, CDK18, CDK4, CDK7, CEBPG, CELF1, CENPB, CEP41, CERT1, CFAP418, CHAC2, CHAD, CHEK2,
CHFR, CHLSN, CHORDC1, CHRNA4, CHST13, CIAO3, CIPC, CLCN3, CLDN12, CLDN2, CLDN3, CLIC5, CLSTN3, CNEP1R1, CNOT12, CNOT8, CNPY3, COA3, COA4, COA6, COA7, COBL, COG6, COG8, COMMD5,
COPS7A, COPS7B, COQ3, COQ5, CPA6, CPEB1, CPNE9, CPOX, CPPED1, CPSF2, CPSF6, CPTP, CRB3, CREBL2, CREBZF, CRELD2, CSF1, CSK, CSTF1, CSTF2T, CUL4A, CXCL12, CYB5D2, CYP26A1, CYP2U1,
CYP7A1, DAND5, DBNL, DBP, DBT, DCLK3, DCLRE1A, DCPH1, DCUN1D2, DDO, DDX17, DDX18, DDX55, DENND11, DENND2D, DEPDC7, DEXI, DFFA, DGLUCY, DHDDS, DHODH, DHX29, DHX36, DHX57, DHX58,
DLG3, DLL4, DNA2, DNAAF10, DNAH3, DNAJA1, DNAJB11, DNAJC11, DNAJC14, DNAJC28, DNAJC30, DNAL4, DOK5, DOLK, DPH5, DTD1, DTWD1, DTX3L, DUSP12, DUSP19, DYNLT2, E2F6, ECSIT, EEF1AKMT1, EEF2K,
EIF1B, EIF2B1, EIF2B3, EIF2B4, EIF2B5, EIF2S1, EIF3J, ELAC1, ELOVL6, ELP2, ELP3, EMC6, EME2, ENDOD1, ENGASE, ENTPD7, ERAL1, ERCC3, ERG28, ERLIN1, ESRRA, EXD1, EXO5, EXOC3, EXOC8,
EXOG, EXOSC4, EXOSC7, EXTL1, FADD, FADS6, FAHD1, FAM185A, FAM20C, FAM219B, FAM234B, FAM3A, FAM47E, FARSB, FASN, FASTK, FASTKD1, FASTKD2, FASTKD5, FBXO22, FEM1A, FGF1, FHOD1, FIBIN, FICD,
FITM1, FKBP4, FKTN, FLAD1, FMO1, FMO2, FMO5, FN3KRP, FOXRED1, FPGT, FRA10AC1, FRRS1, FSAF1, FUBP1, FYRD1, GABPA, GABRB3, GALNT11, GALNT4, GAS1, GATC, GCC2, GDA, GEMIN4, GEMIN6,
GET3, GFM1, GGA3, GGT6, GID8, GLUL, GLYCTK, GMPPB, GNA14, GNPNAT1, GOLGA1, GOPC, GORASP1, GOSR1, GPATCH11, GPATCH2, GPATCH4, GPC1, GPS1, GPSM2, GRB7, GRHL3, GTF2A1, GTF2E1, GTF2H3,
GTF3A, GTF3C6, GTPBP10, GTPBP8, GYPC, GZF1, H1-0, H1-2, H3C13, HACD1, HACD3, HAND2, HARBI1, HARS2, HCRTR2, HDGF, HDHD2, HDHD3, HEATR3, HES6, HIC1, HJURP, HLF, HNRNPA3, HNRNPR,
HOMER2, HOPX, HPGD, HPS3, HPS5, HPS6, HS1BP3, HSDL1, HSPA13, ICE2, IDH3A, IDO2, IFI35, IFIH1, IFRD2, IFT54, IFT70B, IGFALS, IGFBP4, IHH, IKBKE, IL15RA, IL33, ILF2, IMPA1,
INF2, INHBE, INMT, INPP5B, INPP5J, INTS10, INVS, IPO11, IPO13, IPO8, IQCC, IQCE, IRAK4, ITPA, IVD, JAGN1, JMJD4, KANK1, KANK2, KANK4, KAT14, KATNAL1, KBTBD4, KBTBD8, KCNJ10,
KCNK5, KHDRBS1, KIAA0232, KIAA1191, KIAA1217, KIAA1614, KIF26B, KIFBP, KIFC3, KLC4, KLHDC7A, KLHL20, KLHL22, KLHL25, KLHL27, KLHL42, KLHL8, KLHL9, KNOP1, L2HGDH, L3MBTL3, LAD1, LAMTOR1, LBHD1, LDB3,
LDLRAP1, LGALS8, LGR5, LHPP, LHX2, LIG4, LIPT1, LMAN2, LMNB2, LMO7, LPGAT1, LRRC14, LRRC2, LRRC3, LTAP1, LTBR, LTO1, LUC7L3, LYRM7, LYRM9, LYSMD4, LZTR1, MADD, MAGT1, MAL2,
MAP2K6, MARVELD1, MAVS, MBLAC2, MCAT, MCFD2, MCM10, MEAK7, MED19, MED22, MEIG1, MESD, METTL1, METTL13, METTL16, METTL17, METTL21A, MFHAS1, MFSD8, MGAT1, MGAT2, MGME1, MID1IP1, MIEF2, MIS12,
MISO1, MITD1, MKRN2, MLEC, MLH1, MLLT1, MLST8, MLXIPL, MMAA, MMACHC, MMP19, MOGS, MPDZ, MPI, MPP1, MPP3, MPPE1, MPST, MPV17L, MPZL2, MRM2, MRM3, MRPL15, MRPL19, MRPL3,
MRPL35, MRPL36, MRPL39, MRPL4, MRPL42, MRPL43, MRPL44, MRPL45, MRPL50, MRPS18B, MRPS2, MRPS22, MRPS27, MRPS35, MRPS5, MRPS7, MRTO4, MSANTD4, MSL1, MTG1, MTIF3, MTREX, MTRF1, MTRF1L, MTRFR,
MTRR, MYORG, N4BP2, NAA20, NAMPT, NCALD, NCBP2, NDC1, NDE1, NDUFAF4, NECAP1, NEIL3, NEK4, NEMF, NFIB, NGEF, NGRN, NHERF1, NHLRC1, NIF3L1, NKAP, NKAPL, NME4, NME6, NMNAT1,
NMRK1, NOA1, NOL11, NOP2, NPR2, NPRL3, NR1H3, NR1H4, NR1I3, NR2F2, NREP, NRN1, NTN3, NUAK2, NUDCD1, NUDCD2, NUDT16L1, NUDT7, NUP35, NUP37, NUP43, NUP54, NUP88, NXPE2, OAT,
OCEL1, ODAD3, OGFOD1, OGT, OLFML1, OLIG1, OPA3, ORC3, ORC5, OSBPL1A, OSGEPL1, OSTN, OTUB2, OTUD6B, PABPC4L, PAFAH2, PAH, PALM, PAQR7, PARP10, PARP11, PARP14, PARP16, PCBP1, PCSK4,
PDCL, PDE4A, PDF, PDHX, PDIA3, PDIA4, PDIA5, PDIA6, PDK2, PDXK, PDXP, PDZD11, PDZK1, PELO, PER2, PER3, PEX10, PEX26, PEX5L, PFKFB1, PGAM5, PGM3, PGPEP1, PHLDB2, PID1,
PIGC, PIGH, PIGS, PIGV, PIGW, PIK3C2B, PIP4P2, PJA1, PKLR, PLA2G15, PLCXD2, PLEKHG6, PMM2, PNN, PNO1, POC1A, POGLUT2, POGLUT3, POLD2, POLI, POLK, POLL, POLR1E, POLR2B, POLR3K,
POMK, PPA1, PPARG, PPAT, PPIF, PPIL1, PPIL3, PPP1R14B, PPP1R37, PPP1R3B, PREB, PRELID3B, PRKCZ, PRKD2, PRKD3, PRMT3, PRNP, PRODH, PROK1, PROX1, PRPF4, PRR16, PRRC1, PRSS8, PSMA1,
PSMD5, PSMG3, PTCD2, PTCD3, PTGES2, PTGR3, PTK2B, PTRH2, PUM3, PURA, PWP1, QNG1, QRSL1, QTGAL, R3HCC1, RAB1A, RAB23, RAB3A, RAB3IL1, RAB8A, RABGGTA, RABIF, RABL3, RAD1, RANBP6,
RANGRF, RAP2A, RARS1, RARS2, RASSF6, RBBP5, RBBP9, RBL1, RBM12, RBM20, RBM26, RBM45, RCAN2, RCBTB1, REPIN1, REXO4, RGS12, RHBG, RHOBTB3, RIBC1, RIGI, RINT1, RIOX2, RIPOR2, RMDN2,
RMDN3, RNASE4, RNF121, RNF135, RNF139, RNF144B, RNF145, RNF181, RNF185, RNF26, RNF34, RNF41, RNF6, RNGTT, RNPEP, RNPEPL1, RORC, RPE, RPL7L1, RPN1, RPP25L, RPP38, RPRD1A, RPRD1B, RPUSD4,
RRP36, RRP8, RSRP1, RTN4IP1, RTP3, RWDD4, S1PR5, SAA4, SAAL1, SAR1A, SBK1, SCAMP4, SCFD1, SCLY, SCO1, SCRN3, SDF2L1, SDHAF1, SDR42E1, SDR9C7, SEC13, SEC23B, SEC24C, SEH1L, SEMA3E,
SEMA4A, SENP8, SEPSECS, SEPTIN2, SERP1, SERPINA10, SERPINA9, SERTAD3, SF3A3, SFXN2, SFXN5, SGSH, SH3BP5L, SH3RF2, SHISA7, SHLD1, SHLD2, SHMT1, SHMT2, SHPK, SHPRH, SHROOM1, SHROOM3, SIX4, SLC16A11,
SLC16A12, SLC16A13, SLC17A3, SLC17A9, SLC1A2, SLC22A3, SLC25A21, SLC25A38, SLC25A44, SLC25A45, SLC26A1, SLC27A6, SLC29A1, SLC2A2, SLC2A5, SLC30A5, SLC30A6, SLC31A1, SLC33A1, SLC35A1, SLC35B1, SLC35B4, SLC38A7, SLC38A9, SLC39A13,
SLC43A1, SLC46A3, SLC52A2, SLTM, SLX1A, SMAD5, SMARCA2, SMARCD2, SMIM10L1, SMIM15, SMPD4, SMUG1, SNAP47, SNRNP35, SNRPA, SNW1, SNX11, SNX15, SORD, SOX12, SP5, SPAG8, SPC24, SPNS2, SPOUT1,
SPRING1, SPRYD4, SPTLC1, SRBD1, SREK1IP1, SRM, SRRT, SRSF1, SS18, SSR1, SSR2, SSR3, SSRP1, ST13, ST3GAL4, STAP1, STARD5, STBD1, STEAP4, STIP1, STK38, STOML2, STRIP1, STX17, STX2,
STXBP6, SUMF2, SWSAP1, SYCP1, TACO1, TADA2B, TAF6, TAFAZZIN, TARDBP, TBC1D13, TBC1D7, TBCCD1, TBCEL, TBCK, TBL2, TBX3, TCAIM, TCF21, TCTA, TDP1, TEDC2, TEF, TEFM, TFAP4, TFB1M,
TFDP1, TFG, TGM1, TGS1, THOC5, THOP1, THRSP, THTPA, THUMPD3, TIA1, TIGAR, TIMCC, TIMM21, TIMM29, TIMMDC1, TK1, TLCD5, TMED2, TMED3, TMED8, TMED9, TMEM101, TMEM126B, TMEM143, TMEM150A,
TMEM167A, TMEM167B, TMEM177, TMEM18, TMEM186, TMEM209, TMEM230, TMEM25, TMEM250, TMEM254, TMEM268, TMEM33, TMEM37, TMEM41A, TMEM69, TMEM70, TMEM80, TMEM97, TMPO, TMX2, TNFRSF14, TNFRSF19, TNFSF10, TNS3, TOM1L1,
TOM1L2, TOMM40, TOMM40L, TP53, TP53INP2, TPI1, TPST1, TRADD, TRAF5, TRAM1, TRAPPC13, TRIAP1, TRIM14, TRIM21, TRIM26, TRIM41, TRIM65, TRIM7, TRIML1, TRMT10C, TRMT1L, TRMT44, TRMT5, TRPC6, TRUB1,
TRUB2, TSC22D1, TSC22D3, TSEN54, TSKU, TSLIG3A, TSLIG3B, TSNAX, TSPYL1, TST, TTC21B, TTC39A, TTC39C, TTC4, TTC7A, TTF1, TUBA8, TUBD1, TUBG1, TUG1, TUSC2, TWNK, TXLNG, TXNDC5, TYSND1,
TYW2, UBA5, UBFD1, UBL4A, UBLCP1, UBXN4, UCK1, UFM1, UFSP1, UFSP2, UMPS, UNC13A, UQCC1, URAD, UROS, USP2, USP40, USP5, USPL1, UTP6, VAPB, VHL, VMA12, VPS39, VPS50,
VPS52, WDR11, WDR18, WDR55, WDR5B, WDR77, WDR89, WNT5A, WNT5B, XIRP1, XKR8, XNDC1N, XPO1, XRCC5, YAE1, YARS2, YBEY, YIF1A, YIPF2, YIPF5, YIPF6, ZBED4, ZBTB14, ZBTB33, ZBTB7B,
ZC3H8, ZCCHC24, ZDHHC18, ZER1, ZFC3H1, ZFP2, ZFP41, ZFYVE21, ZKSCAN7, ZNF146, ZNF174, ZNF2, ZNF207, ZNF213, ZNF219, ZNF22, ZNF251, ZNF260, ZNF276, ZNF280B, ZNF3, ZNF322, ZNF324, ZNF329, ZNF354A,
ZNF397, ZNF414, ZNF436, ZNF444, ZNF445, ZNF446, ZNF467, ZNF503, ZNF518B, ZNF583, ZNF629, ZNF672, ZNF710, ZNF750, ZNF768, ZNF786, ZNF8, ZRANB2, ZSCAN22, ZSWIM1
